Organism: Mus musculus
Source: Enrichr library RNAseq Automatic GEO Signatures Mouse
Set type: genes differentially expressed between conditions of a GEO RNA-seq study

Up-regulated or higher (250):
Ptpre, Etv4, Ncapd3, Gm12258, Exo1, Med12l, Ctdsp2-ps, Gvin1, GM17571, Abcb1b, Gbp2b, Rtel1, Kmt2e, Nucks1, Pitpnc1, Ppp2ca, Sgo1, Rwdd1, Cnppd1, Ints10, Chml, Dut, H3c10, Zfpm1, Cc2d1b,
Syk, Zfp39, 9930111J21Rik2, Klf10, Top2a, Cavin2, H2ac4, Rnf215, Snrpb, Slc20a1, Srrm2, Bcl2, Angpt1, Ubald2, Mis18bp1, Cd37, Psip1, Uchl5, Mki67, Rnf144a, RP23-74O12.8, Fyb1, Ifih1, Ptbp3, Macf1,
Hace1, Fzd5, Wdr89, Pola1, Pam16, Ahcyl1, Cenpm, Arl13a, Cep68, Ap5m1, Ube2i, Zfp68, Phf11d, Itpr2, Pcdh7, Lonp1, Dusp4, Itgb2, Gem, Ppip5k2, Zranb3, Aspm, Hgsnat, Hmmr, Pmf1,
Cdk2ap1rt, Tmem129, H1f0, Tab2, Maea, Mast4, Ncor1, Tmed2b, Snx5, Rpl34-ps1, Ncaph, Clic4, Tnrc6b, Thbd, Cep57, Gpcpd1, Mbtps2, Slk, Kif22, Depdc1a, Eya3, Tipin, Kif15, Ncapg, Gm9887,
Ccng2, Nae1, H1f1, Gm14326, Add3, Flt3, Frat2, Zfp97, Nemp2, Cyc1, H1f2, Ric8a, Prdm10, Wapl, Foxm1, Bub1b, Pdcd4, Rgs18, Xpo1, Incenp, H2bc15, Mga, Gvin4, H3c2, Etv5,
Dars1, Etfbkmt, Ly6a, Rsf1, Atad2, Knl1, Cep41, Gm4202, Polk, Cep97, Adh5, Thrap3, Kmt2c, Vmn2r-ps19, Txnip, Cd247, Atat1, Kit, Kif18a, Haus5, Tmed4, Sepsecs, Mif, Dusp6, Pla2g4a,
Bik, Rsrc1, Atp2b4, Zbtb16, 2610318N02Rik, Rnf19a, Tnrc6a, Galnt7, Rbm48, Rmp64, Vldlr, Sypl1, Mrps18a, Abcc4, 5830417I10Rik, Paics, Brip1, Crbn, Dennd2d, Serpinb1a, Dock11, Tespa1, F2r, Slc22a3, Mgme1,
Gimap9, Irs3, Erh, Ralgapa1, H2ac14-ps, Gm29288, Gm12751, Axl, Son, Mc5r, Cdk6, Sell, Zfp992, Mcm7, Pink1, Ell2, Slfn9, Atp7a, Tox4, Cdc7, Bcl11a, Ccdc127, Atp6-ps, Ttbk2, Tnik,
H1f3, Cers5, Cmtr1, Gm17072, Elf4, Dcps, Cd9, Slc25a12, Dgcr8, Kif11, Wdr90, Atg4c, Rchy1, Tbl1xr1, Ephb6, Gm8502, Rbm34, Il12a, Tuba8, Gm29427, Mvb12b, Gm14391, Gpalpp1, N4bp2, Rps27a-ps2,
Rpusd2, Robo3, Nin, Anln, Cnot4, Acsl5, Klf11, Htr3b, Rnase6, Ankle1, Cryz, Tonsl, HIST1H2AP, Arhgap30, Nrip1, Crtc3, Mndal, Iqcb1, Zc3h6, Parpbp, Mtpap, Specc1, Prr11, Prg2, Srp54a

Down-regulated or lower (250):
Slc17a8, Lurap1, Lrrc61, Mdga1, Tgm2, Gm10254, Tor1a, Ppp1r16a, Arpc3, Txndc16, Pdia4, Myof, Csad, Ube2a, Gda, Pim1, Rab11fip5, Usp10, Ostc, Dusp2, Ube2j1, Sag, Rgs7bp, Gm5526, Rps3a3,
AI661453, Rpl31, Clec2d, Lamtor5, Abcd4, Gm28437, Fasn, Fmo5, Cisd2, Mylip, Xbp1, Rab29, Mycn, Rheb, Rab21, Rps10, Pla2g4c, Slc25a51, Rpl17-ps5, Zscan25, Gm6055, Gm10600, Rbbp5, Gm44984, Tma16,
Thsd4, Aldoa, Creb3l4, Pard3b, Alg2, Hk3, Gm6136, Rps27a, Igf2r, Pik3cd, Cish, Glipr1, Cxxc1, Plxnb2, Fbxo25, Gvin-ps4, Zfp868, Cracd, Tbc1d16, Men1, Kcnk5, Slc16a12, Atp5me, Ahdc1, Prdm16,
Lax1, Sema4b, Fgd5, Uqcrh, Slc2a1, Dnm2, Gm4149, Fbrsl1, Acot7, Nmrk1, Gbp4, H3f3a, Pygm, Rcan3, Por, Slc46a1, mt-Nd5, Lactbl1, Shisa5, Ctnnbl1, Rnf41, Gm14421, Acp6, Fjx1, Sapcd1,
Rab5b, Ccdc69, Zc3h3, Amfr, Lrrc8a, Aplf, Akt1, Rpl41, Gm16867, Prep, Psme1, Tpm3-rs7, Dnaja1, Zfp661, Slc7a4, R3hcc1, Ehd4, Serpine3, Cyb5a, Ccdc112, Pdia6, Rps5, Idh3g, Orm3, Trap1,
Chst15, Pear1, Rnf6, Khsrp, Mark4, Tbxas1, Vipas39, Gm12275, B3galnt1, Srp14, Hmga1, Stk11, Tbc1d4, Rac2, Hspa4, Ndst2, Sgk3, Calr3, Cdk2ap1, Rps9, Anapc11, Tspan13, Plin3, Zdhhc17, Mrpl1,
Rhob, Rps3a2, Dock9, Dph3, Arl2bp, Klf9, Pp2d1, Hmgcl, Rrm2b, Spty2d1, Patj, Cars1, Slc39a1, Clip2, Gabpa, Gm14176, Sgsm1, Rps27rt, Nav1, D17H6S53E, Crtc1, Cbx6, Tm9sf3, Lrrc4, Tecr,
Ube2t, Ptk7, Npr2, mt-Nd4, Pdcl, Tmco4, Prdx5, Rpl36a-ps2, Mapkbp1, Nfix, Cimip5, Gm8000, Bsdc1, Gm15267, Pigt, Mpl, Ido1, Zfp646, Dusp18, Psen1, Atp5pb, GM10571, Fgl2, Socs2, Serpina3g,
BC002163, Slc41a1, Cand2, Atp5mc1, Sccpdh, Ctnnd1, Bmal1, Dhx34, Zbtb45, Epn1, Usp46, Matcap1, Gm15387, Plxna3, Cpox, Slc39a13, Nfyb, Plxdc2, Lonrf3, Zfp960, Tbcd, Esr1, Sema7a, Fbl, Snap23,
Fbxo21, Padi4, Epb41l4b, Aldh2, Gm8226, Ptgfrn, Pnp, Nav2, Gaa, Cfap91, Ifitm1, Mfhas1, Tspan31, Slc66a3, Csf2rb, Rbm38, Tmem201, Med24, Clcn5, Gm3636, Srxn1, Egr1, Ern1, Glul, Fut8

Gene list: Pre-Leukemic Carrying Nrasg12D Tet2 GSE97640 3
Study: GSE97640
